Up-regulated Proteins In Striatum Of HD Q175 Mice PMID26900923
Mus musculus, Enrichr library HDSigDB Mouse 2021

Study: PMID:26900923
Set type: gene signatures collected for Huntington's disease research
Resource: https://www.hdinhd.org/

Genes (460):
Psat1 Elapor2 Ppil2 Tprn Mpp7 Cldn12 Rps3 Psme2 Eif3b Vezt Fgf1 Armcx2 Eef2 Snrnp200 Stn1 Braf Tomm34 Ddah2 Cnnm3 Macroh2a2 Gad1 Mtmr6 Nagk Mag Vim
Lrpprc Dcaf8 Arl1 Bcas1 Npepl1 L2hgdh Tsn Csde1 Dusp23 Mtcl3 Pmm2 Acy3 Pmvk Tnr Psmc5 Cdc42ep1 Lmnb2 Elavl2 Shmt2 Rpl31 Armc8 Ppp4r1 Sntb1 Msrb2 Cntn6
Zmpste24 Atp8a1 Rpl34 Prepl Wdr59 Psme1 Macrod1 Lsm14a Adgra1 Commd8 Myo1d Ccdc124 Lactb2 Smim8 Ilkap Xrcc1 Abhd14b Pcbd2 Acadm Uevld Erap1 Gmps Asl Nacc2 Gnao1
Paox Rpl30 Mars1 Enpp6 Gprin1 Nup54 Rps9 Ddx21 Lcp1 Zbtb20 Ddx6 Mri1 Stx7 Clip3 Ctsf Acsf2 Scpep1 Ptbp1 Eef1e1 Zfr Rps14 Plin3 Dync1li2 Prkar2a Slc1a4
Rasa3 Rps24 Tmpo Gm2a Ildr2 Rabepk Clcc1 Ralyl Mvp Sec23b Kndc1 Hsd17b11 Dock9 Metap2 Crk Mrpl20 Dhx36 Actl6b Psmb7 Lap3 Smchd1 Sdr39u1 Acot8 Ipo8 Abhd4
Rps17 Sarnp Mpst Rufy1 Arhgef10 Stat1 Hdgf Lmna Plin4 Lnpep Yap1 Eif5b Ankrd46 Tpm3 Usp25 Anxa5 Rdx Sf3a1 Ctps2 Patj Sri Cdc50a Fah Avl9 Crtac1
Otud7b Wdr91 Ilf3 Slc7a5 Cog5 Itch Stxbp6 Fam185a Top2b Acadsb Pa2g4 Elp2 Vipas39 Hs1bp3 Vps26c Rictor Vps33b Xrcc5 Gga1 Txnrd1 Abce1 Scaper Pnpo Zc2hc1a Glg1
Gsto1 Acadvl Zyx Dcp1a Sirt2 Rps10 Rps15a Terf2 Pik3r1 Mon2 Clic4 Kcnd3 Rrbp1 Ewsr1 Rassf8 Rdh13 Scarb2 Anp32b Cdkn1b Npm1 Mrps33 Amacr Slc38a1 Gfm1 Dip2a
Hmgn5 Abcf2 Fam98b Plcb4 Ivd Eml2 Vps37a Eef1d Ppp1r21 Chdh Gss Pepd Jam3 Fubp1 Mrpl35 Hnmt Cpq Arhgap17 Sms Ttc39c Ermn Ppp1r3f Plaat3 Rab1a Fam169a
Tmem63b Arpc1b Hspbp1 Dnm1l Pygm Jam2 Dmwd Gabarap Psmb6 Stard5 Rdh11 Stk4 Fbxo10 Mobp Sdf4 Rbm6 M6pr Efr3b Ahi1 Ranbp6 Ubap2 Rpl27 Gabra1 Rpl17 Snx29
Eif6 Nek7 Os9 Fmnl2 As3mt Bcap31 Toe1 Rpl7 Ublcp1 Tjp2 Map7d2 Myh14 Pcdh19 Apoa2 Degs1l Sart1 Agps Spryd7 Rufy2 Pabpc1 Rab21 Wnk1 Frmd4a Pex14 Cct8
Pcsk1n Pop1 Dync2h1 Rragc Coq7 Eif4a2 Ap3s2 Ddx46 Slc22a17 Drap1 AW551984 Pacs2 Uckl1 Gspt2 Sh3glb2 Echs1 Mapk3 Anln Keap1 Dhrs4 Xpo5 Hadha Ranbp3 Pafah1b3 Lipe
Snx12 Elp3 Elavl4 Ctsa Kcnip4 Copb2 Taf15 Coq6 Scg3 Kti12 Gabrb1 S100b Sumf2 Trip12 Mrpl45 Gng11 Btf3 Itgav Trmt5 Gcn1 Galnt1 Rpl10a G3bp2 Slc4a10 Plekha1
Rpl23 Lamp1 Map2 Cstf1 Clybl Myo1c Fubp3 Cdc42bpa Ybx1 Rnf114 Mtdh Rpl35a Ehmt1 Rbm3 Psmd6 Grk2 Ptprn2 Kif2a Sod3 Mtor Pcnp Dus3l Pfas Exosc8 Gemin5
Naa25 Rab31 Mrpl16 Tpp2 Galk1 Dazap1 Gigyf2 Shank1 Ica1l Gatb Coq10a Cd44 Hadhb Dennd5a Ddx1 Rab3gap1 Cnnm1 Rmnd5a Snx1 Vamp7 Ahsa1 Pofut1 Oxsm Tbca Gcdh
Farsa Rps4x Tln1 Cnpy4 Phyhipl Msi2 Faf1 Abca2 Ufl1 Eml6 Mecp2 Ptprn Golgb1 Arsb Trim28 Prkra Rell1 Nln Homer2 Ablim1 Nkiras1 Tut1 Clmn Arpc5 Lrrc57
Dcaf5 Rpl7a Srp72 Ckap4 Gar1 Tm9sf4 Psmb1 Mapda Map4 Chmp2b Lmnb1 Enpp1 Gmpr2 Smg9 Btbd1 Rpl24 Timp2 Tmcc3 Atp11c Ttc3 Pabpc4 Hmbox1 Adam10 Ptpdc1 Adnp
Wdr43 Sh3glb1 Pcdh10 Osbpl9 Llgl1 Gdap1 Rps12 Trim32 Gpsm1 Alb Chd3 Igf2r Fhl1 Fxr1 Gprasp1 Ppil3 Pck2 Lrp1 Oxnad1 Snd1 Sec63 Tbcd Mpdz Msh6 Plxnb3
Zw10 Tceal5 Metap1 Eml1 Cep170 Exosc6 Hp1bp3 Phldb1 Prcc Snx32
